# ZFP14

Organism: Homo sapiens
Source: CM4AI KOLF21J CRISPRi Gene Perturbation Atlas, Harmonizome

Up-regulated genes (226):
CDH17 SMIM35 NDUFA12 GOLGA8T APOC2 PVRIG PATE4 DMRT1 LY6K AGBL1 VAV1 TWF1 RNF183 WNT10B ZNF98 LRRC46 FAM216B COX8C KCNAB1 HCLS1 PCMTD1 NAA11 HTD2 SYNE3 FBXW4
KISS1 CLDN22 ASB15 PDK4 PCDH8 NT5C1B RS1 SPMIP7 GCNT3 TXNDC8 RPP38 LHX2 GFRA3 ETV4 CELA2A STK39 TSFM PPP1R3A GJB1 RNPEPL1 NIM1K SP5 CABP5 WT1 SMIM28
UBE2J2 PI16 GCM2 SFTPB RNF113B SERPINI2 ALDH1L1 KCNF1 BMP5 GPRIN1 CIBAR2 SHISA7 PLGLB1 ZNF580 SLC22A17 H2AC1 ACE2 FNDC9 IQCF1 CABP4 P2RX1 CALML6 CEACAM20 OR2A25 SOSTDC1
FXYD2 KLK15 LONRF3 LOXL4 FCER1G ABHD4 FUT6 AKR1B15 CHRD TAS2R40 ALDH8A1 KRTAP21-1 SLC16A9 CYP4V2 ANKFN1 CPLX3 LGALS4 VWA7 SSTR1 ZNF831 GNGT1 PAX4 GSC2 FAM131C GOLGA8R
LMLN NUTM2A CLEC18C MYH7B ITGB3 SMPDL3A VSIR NT5DC4 LMAN1L NR1H4 PRSS22 RHAG GJC2 C19orf67 PTH1R GNA15 MRGPRX3 CRX ZC2HC1B PLCD4 SLC6A4 PAX8 GHSR ZNF557 SPATA4
KIF4B PCDHA7 ZC3H11B OPN4 TFEC BMP3 LGSN MYOZ2 TBX1 SCML2 NLRP5 ART4 SLC7A4 PRR15L SDHAF2 H2BC1 MYF6 C17orf58 PCDHB7 ALX3 ALDH1A1 LY6G6F CD96 TGM4 STIMATE
MB SKAP2 GJB3 ROBO4 LRRIQ4 ASB4 PPIL2 GDNF BTG4 MYH13 TUBA3D TMDD1 LRRD1 KLF4 NRROS FHL5 TMEM276-ZFTRAF1 OR2AT4 GPR132 ERCC6L2 GCSAML PROSER2 LANCL3 RGPD3 ASB5
EIF4E3 ADAM8 FASTKD4 KCNT1 AQP1 HORMAD1 ZNF532 GOLGA6C DLL4 DMRTB1 TMED10 GJD4 SDC4 SPEM1 NAPEPLD BLID KCNE5 LRRC56 BCAP29 PIK3C2G PMIS2 TMEM190 TH CARTPT MYO1C
LY6H G6PC2 GPR33 OR2B6 TMPRSS4 CHRND SIMC1 GTF2IRD2 MALT1 IHO1 TCF21 HUS1B DLK2 PASD1 DEFB106B CST1 DIRAS2 TNPO1 KCNJ9 APOBEC4 CELF6 ADRA1B LRTM2 DMP1 CATSPER1
DUOXA1
